# CPC012 MCF7 24H-ossk 645683-10.0

Organism: Homo sapiens
Source: Enrichr library LINCS L1000 Chem Pert
Set type: genes differentially expressed after treatment with a drug or compound
Resource: https://clue.io/

Up-regulated or higher (36):
DDX31 IL16 XK GDI2 ARHGEF10 AAGAB PGRMC1 SEC61A2 USP14 ADRA1A EIF4E FAM234B ATXN2L SH3BP5 ASCL3 AAK1 PLXDC1 ADA CPD AASS ULK2 CDC42 SNTB2 LMO4 PROS1
FAM149B1 TDRD3 GOLGB1 CEP76 ATP6V0C CEP192 UMPS NEU2 EPHX2 MMP1 PTK2B

Down-regulated or lower (44):
MTCL1, BRCA2, CSGALNACT2, AOX1, FZD7, ALG6, ADRB2, RBM15B, TPD52L2, ACTB, DLK2, ZNF10, DUSP3, MNAT1, CPNE3, REX1BD, IFT81, TOPBP1, UFM1, CSNK2A1, ASGR2, CES3, GAR1, CLDN11, CALCRL,
BRD3OS, ALDH3B1, CACYBP, MYL9, CCKBR, ACTG1, DBP, NRIP3, DECR1, ITGB4, DHRS12, CTNNA1, RALA, GNAS, LSR, COA1, ATP2A3, ANXA11, WIPF2
